LJP005 HT29 24H-SB590885-0.37
Homo sapiens, Enrichr library LINCS L1000 Chem Pert

Set type: genes differentially expressed after treatment with a drug or compound
Resource: https://clue.io/

Up-regulated or higher (141):
- ABLIM1 (actin binding LIM protein 1)
- ACKR3 (atypical chemokine receptor 3)
- ADH1C (alcohol dehydrogenase 1C (class I), gamma polypeptide)
- ALDOC (aldolase, fructose-bisphosphate C)
- AMACR (alpha-methylacyl-CoA racemase)
- ANXA4 (annexin A4)
- AOC1 (amine oxidase copper containing 1)
- ARMCX1 (armadillo repeat containing X-linked 1)
- ARMCX3 (armadillo repeat containing X-linked 3)
- ASAH1 (N-acylsphingosine amidohydrolase 1)
- ATP9A (ATPase phospholipid transporting 9A)
- BBIP1 (BBSome interacting protein 1)
- BLNK (B cell linker)
- BNIP3L (BCL2 interacting protein 3 like)
- C1RL (complement C1r subcomponent like)
- CAMK2N1 (calcium/calmodulin dependent protein kinase II inhibitor 1)
- CCNG1 (cyclin G1)
- CDH17 (cadherin 17)
- CDKN1C (cyclin dependent kinase inhibitor 1C)
- CFB (complement factor B)
- CFD (complement factor D)
- CITED2 (Cbp/p300 interacting transactivator with ED-rich tail 2)
- CLDN3 (claudin 3)
- CLIC5 (CLIC family member 5)
- CYFIP2 (cytoplasmic FMR1 interacting protein 2)
- CYP2B7P (cytochrome P450 family 2 subfamily B member 7, pseudogene)
- CYP4B1 (cytochrome P450 family 4 subfamily B member 1)
- DDX60 (DExD/H-box helicase 60)
- DECR1 (2,4-dienoyl-CoA reductase 1)
- DEFB1 (defensin beta 1)
- DEPTOR (DEP domain containing MTOR interacting protein)
- DIAPH2 (diaphanous related formin 2)
- DKK3 (dickkopf Wnt signaling pathway inhibitor 3)
- EFNA1 (ephrin A1)
- ENPP4 (ectonucleotide pyrophosphatase/phosphodiesterase 4)
- ERBB3 (erb-b2 receptor tyrosine kinase 3)
- ERBB4 (erb-b2 receptor tyrosine kinase 4)
- FAM13A (family with sequence similarity 13 member A)
- FCMR (Fc mu receptor)
- FLRT3 (fibronectin leucine rich transmembrane protein 3)
- FOXO4 (forkhead box O4)
- FUCA1 (alpha-L-fucosidase 1)
- GLS (glutaminase)
- GSTK1 (glutathione S-transferase kappa 1)
- H2AC25 (H2A clustered histone 25)
- H2AC6 (H2A clustered histone 6)
- H2BC5 (H2B clustered histone 5)
- HBP1 (HMG-box transcription factor 1)
- HERC6 (HECT and RLD domain containing E3 ubiquitin protein ligase family member 6)
- HLA-DQA1 (major histocompatibility complex, class II, DQ alpha 1)
- HLA-E (major histocompatibility complex, class I, E)
- IDH1 (isocitrate dehydrogenase (NADP(+)) 1)
- IFI6 (interferon alpha inducible protein 6)
- INSIG1 (insulin induced gene 1)
- IRS2 (insulin receptor substrate 2)
- ISG15 (ISG15 ubiquitin like modifier)
- ISG20 (interferon stimulated exonuclease gene 20)
- JCHAIN (joining chain of multimeric IgA and IgM)
- KCNMA1 (potassium calcium-activated channel subfamily M alpha 1)
- KLF5 (KLF transcription factor 5)
- KLHL24 (kelch like family member 24)
- LY75 (lymphocyte antigen 75)
- MAF (MAF bZIP transcription factor)
- MAGED2 (MAGE family member D2)
- MAOA (monoamine oxidase A)
- MAPKAPK2 (MAPK activated protein kinase 2)
- MATN2 (matrilin 2)
- MB (myoglobin)
- MEF2C (myocyte enhancer factor 2C)
- MME (membrane metalloendopeptidase)
- MTMR11 (myotubularin related protein 11)
- MTSS1 (MTSS I-BAR domain containing 1)
- MVP (major vault protein)
- MXI1 (MAX interactor 1, dimerization protein)
- N4BP2L2 (NEDD4 binding protein 2 like 2)
- NNMT (nicotinamide N-methyltransferase)
- NR3C2 (nuclear receptor subfamily 3 group C member 2)
- NUPR1 (nuclear protein 1, transcriptional regulator)
- OLFM4 (olfactomedin 4)
- OPTN (optineurin)
- ORAI3 (ORAI calcium release-activated calcium modulator 3)
- PBLD (phenazine biosynthesis like protein domain containing)
- PBXIP1 (PBX homeobox interacting protein 1)
- PCLO (piccolo presynaptic cytomatrix protein)
- PDCD4 (programmed cell death 4)
- PDZK1IP1 (PDZK1 interacting protein 1)
- PHYH (phytanoyl-CoA 2-hydroxylase)
- PIK3IP1 (phosphoinositide-3-kinase interacting protein 1)
- PIK3R1 (phosphoinositide-3-kinase regulatory subunit 1)
- PLCB4 (phospholipase C beta 4)
- PROM1 (prominin 1)
- PROS1 (protein S)
- PRSS8 (serine protease 8)
- PRUNE2 (prune homolog 2 with BCH domain)
- PSMB8 (proteasome 20S subunit beta 8)
- PTPRK (protein tyrosine phosphatase receptor type K)
- QPRT (quinolinate phosphoribosyltransferase)
- RAB40B (RAB40B, member RAS oncogene family)
- RAB9A (RAB9A, member RAS oncogene family)
- RAP1GAP (RAP1 GTPase activating protein)
- RARRES1 (retinoic acid receptor responder 1)
- REEP1 (receptor accessory protein 1)
- RETREG1 (reticulophagy regulator 1)
- RPL38 (ribosomal protein L38)
- RPS4Y1 (ribosomal protein S4 Y-linked 1)
- RSRP1 (arginine and serine rich protein 1)
- SCNN1A (sodium channel epithelial 1 subunit alpha)
- SELENBP1 (selenium binding protein 1)
- SEMA3C (semaphorin 3C)
- SERINC5 (serine incorporator 5)
- SESN1 (sestrin 1)
- SH3BGRL (SH3 domain binding glutamate rich protein like)
- SH3YL1 (SH3 and SYLF domain containing 1)
- SLC34A2 (solute carrier family 34 member 2)
- SLC35E2B (solute carrier family 35 member E2B)
- SLC3A1 (solute carrier family 3 member 1)
- SLC44A4 (solute carrier family 44 member 4)
- SLC67A1 (solute carrier family 67 member 1)
- SLPI (secretory leukocyte peptidase inhibitor)
- SNX2 (sorting nexin 2)
- SOX4 (SRY-box transcription factor 4)
- ST6GALNAC2 (ST6 N-acetylgalactosaminide alpha-2,6-sialyltransferase 2)
- STAP2 (signal transducing adaptor family member 2)
- STK38 (serine/threonine kinase 38)
- SUCLG2 (succinate-CoA ligase GDP-forming subunit beta)
- TCF7 (transcription factor 7)
- TCFL5 (transcription factor like 5)
- TNNC1 (troponin C1, slow skeletal and cardiac type)
- TNNT1 (troponin T1, slow skeletal type)
- TPP1 (tripeptidyl peptidase 1)
- TRIM2 (tripartite motif containing 2)
- TRIM22 (tripartite motif containing 22)
- TRPM4 (transient receptor potential cation channel subfamily M member 4)
- TSC22D3 (TSC22 domain family member 3)
- TSPAN31 (tetraspanin 31)
- TXNIP (thioredoxin interacting protein)
- UCP2 (uncoupling protein 2)
- VDAC1 (voltage dependent anion channel 1)
- WDTC1 (WD and tetratricopeptide repeats 1)
- YPEL5 (yippee like 5)
- ZKSCAN1 (zinc finger with KRAB and SCAN domains 1)

Down-regulated or lower (85):
UBE2C ODC1 XIST DLGAP5 HPRT1 PCOLCE2 CTNNAL1 CEMIP SYNCRIP POLE2 SEH1L PPIF CEP55 PAICS FABP7 DKK1 CAVIN1 TMEM158 DHRS2 KIF20A STC2 MAD2L1 YRDC PSAT1 FST
FOSL1 BOP1 PLAUR MCM10 CDC45 MCM4 YKT6 CKLF DBF4 CENPA EIF1AX CDKN3 CHEK2 COL6A1 PDSS1 CDC6 PHLDA1 DDX21 PLK1 CCNA2 BUB1 CDCA8 CPVL BTG3 RFC3
YARS1 TUBB2A AURKA AKR1B10 IER3 ATAD2 EXO1 CHEK1 SPARCL1 ANXA1 ANP32E NOLC1 EREG PTGS2 LMNB2 IGFBP1 DUSP6 TPX2 CDK1 SNRPB SRM GINS2 SPC25 ECT2 BIRC5
TSPAN4 CDC25A IL1RN RPA3 UBE2S RGS2 SKP2 EIF2S1 NME1 UCK2
